Azithromycin (hydrate)_A498
Homo sapiens, Harmonizome dataset Tahoe Therapeutics Tahoe 100M Perturbation Atlas

Azithromycin (hydrate) perturbation in A498 cell line (Tahoe Therapeutics)

Set type: drug perturbation
Association: gene-drug perturbation associations by differential expression of gene following drug perturbation
Measurement: gene expression by RNA-seq

Increased expression (100):
IGFBP3, HSP90B1, HSP90AB1, B2M, HSP90AA1, MSN, IFI44L, NFE2L1, TPM3, PDIA3, OPTN, RPS2, MYADM, PDIA6, KTN1, PLOD2, CD44, VIM, TOP2A, MX1, DCBLD2, NAV2, ANXA5, SET, P4HB,
IFIT2, RPS8, EIF2AK2, IFIH1, RPS27A, CALR, VEGFA, SPARC, PAX8, RPS12, NUCKS1, YWHAQ, XPO1, ITGA2, CDCP1, HADHA, GPRC5A, NT5C3A, STAT3, NRP2, TMF1, NPM1, MKI67, RND3, AKAP12,
HSPD1, YWHAE, UBC, IFIT3, ANKIB1, TPR, PPIG, HDGF, SQSTM1, ELF2, WWOX, LAMB1, NIBAN1, ITM2B, LYST, CANX, CTNNA1, ANP32B, CENPF, ACBD3, BIRC3, CALM2, PCBP2, PRPF40A, IBTK,
APLP2, SEPTIN7, XRN1, SYNE2, CCT5, DSTN, DEK, HERC5, ATP2B4, DSPP, SEPTIN9, NRIP1, IFITM3, BPTF, TUBA1B, ENO1, TFPI2, FTL, SP100, MSH6, IFI27, PLIN2, MYBL1, LRRFIP1, PPP1R15A

Decreased expression (100):
FRMD4A GPC6 GLIS3 EXT1 TRIO ZCCHC7 MDM2 FAT1 VCL SOD2 TMSB10 NAMPT PALLD CP IARS1 SCFD2 ABCA1 P3H2 PBX1 TTC3 TFPI SLC7A11 TSHZ2 PPP1R15B FNDC3B
AKR1B1 TNS3 CXCL8 STK17A HNRNPA2B1 YWHAZ ACSL4 MORF4L2 SBF2 SPAG9 GLS2 SND1 LPP HPCAL1 PTK2 MON2 RPS6KC1 CMSS1 CMIP CNOT1 GDF15 PABPC1 SLC5A3 HNRNPH1 TNFRSF10B
NF1 RPS24 RBM39 RNF213 MARCHF6 GARS1 CLINT1 TGFB2 TBL1XR1 COG5 ANKRD10 TGFA EIF2AK3 ETV6 OSMR CLTC AFF4 FLNA ATP13A3 POTEF ZFAND3 RIC1 FKBP10 DAPK1 PALM2AKAP2
ASAP1 PREX2 ARF1 KCNMA1 RABGEF1 LTN1 PSD3 COPA RPL35A CHST11 SORCS2 OSBPL3 SDCBP PSME4 ZNF644 HIPK2 HDLBP NUP214 APOL2 OXR1 CADM1 ITGB1 FUS SMAD3 ACTG1
